Gene set: AMD1
Organism: Homo sapiens
Source: Harmonizome dataset CM4AI KOLF21J CRISPRi Gene Perturbation Atlas
Set type: gene perturbation
Association: gene-gene perturbation associations by differential expression of gene A following perturbation of gene B
Measurement: gene expression by RNA-seq
adenosylmethionine decarboxylase 1. This gene encodes an important intermediate enzyme in polyamine biosynthesis. The polyamines spermine, spermidine, and putrescine are low-molecular-weight aliphatic amines essential for cellular proliferation and tumor promotion. Multiple alternatively spliced transcript variants have been identified. Pseudogenes of this gene are found on chromosomes 5, 6, 10, X and Y. [provided by RefSeq, Dec 2013] (NCBI Entrez Gene Database, 262)

Increased expression (236):
PDE6C, LRRC55, C6orf58, TUBB1, SCNN1G, MUSK, GABRA6, SSTR5, ANKRD34A, BIRC3, BIRC7, CDKN2B, SLC25A41, LRRD1, SLC6A2, SLC6A3, ANKRD22, CYP2A13, PRELP, CD160, PDYN, TNNI1, RASSF10, SFTPB, ABCG5,
BSX, STEAP4, FAM9B, ZNF804B, RNASE7, FAM81B, ANXA2R, WFDC11, ISLR2, ANKRD30B, CLEC2B, PRR22, HMX1, GUCY2F, CACNG1, GMFG, COPZ2, LONRF3, GPR101, HBZ, IL2RB, LGALS4, TMC2, PASD1, MYBPHL,
LOC107986837, H1-6, ACER1, RHCG, OR2T8, POM121L2, OR6F1, MYEOV, OSTN, MROH5, MOV10L1, ANGPTL8, CCN4, CSP2, CIMIP3, H3C14, OR52P1, CLEC20A, ARMH2, TENT5D, MPIG6B, PLPP4, MSANTD5, ROPN1, SAMD11,
ABHD15, TUBA3D, ARL5C, ACOT1, LIPK, PTTG2, ELAVL4, KLF17, GPR4, COL19A1, GPR75, CLDN9, PTP4A1, C7orf57, CACNG2, S100B, PIWIL1, OR2L2, SH3TC2, MIA, IL5, TACSTD2, SCRT1, TMEM212, NRGN,
GNA15, PRM1, SLC6A17, LAIR1, FAM177B, SLC6A12, CLEC4D, HUS1B, MAMLD1, IL36R, NLRP14, LCN9, RNF112, ACCSL, CSTA, GPR12, KLHL1, KLHL6, AQP9, CPSF4L, NANOGNB, POU2AF1, EVPLL, LMOD2, ZC3H12D,
MAGED4B, SLC38A3, QRFP, CYP2D6, ERVV-1, OTP, MGP, SYT5, TG, AICDA, MUC13, TAT, GATA3, TEKT5, TIPE2, COL6A5, PRPH, SPATA9, TBX1, EVI2A, APOH, GH1, POTEF, POU3F2, ADIRF,
APOF, ABCA10, CSF3R, DCAF12L2, SMIM22, CPZ, SYTL5, DEFB134, ATP6V0A4, MSLN, ASCL5, CEACAM20, TCN1, MMP13, MSANTD1, NEUROG1, TMPRSS15, ABCA13, CHRFAM7A, GBX1, ZGLP1, LRRC40, ATXN10, B3GLCT, CREM,
HOGA1, SPDYE12, ZNF14, MPC1, NR2C1, SPTBN1, EMP3, ISM1, DNAJC13, ZNF490, HAL, TBL1X, FIGN, MYB, DRG2, TMEM150B, PCDHA1, COL8A1, NSG2, LOC124902436, RETREG3, ST7, POFUT4, PLSCR3, UBXN1,
EFNA1, RARRES1, TCL1B, SQSTM1, HNRNPH1, MCTP2, BBS2, VCX, ZFP36, PTH2, MTCH1, HPS4, EEPD1, DCBLD1, KLF10, CASZ1, PHKA2, KLHL22, ZNF114, ZNF706, HAP1, RSPO4, SOCS5, PCDHB2, ATP6V0D1,
PACSIN2, GTSE1, TMC5, FAT2, MAGI3, ZNF143, ZNF473, NGFR, GNA13, SRP19, LIN28B

Decreased expression (112):
- CCNB3 (cyclin B3)
- ACTL10 (actin like 10)
- FGF16 (fibroblast growth factor 16)
- POLR2J2 (RNA polymerase II subunit J2)
- SMIM47 (small integral membrane protein 47)
- IDO2 (indoleamine 2,3-dioxygenase 2)
- KCNE1 (potassium voltage-gated channel subfamily E regulatory subunit 1)
- TMEM132E (transmembrane protein 132E)
- ZNF703 (zinc finger protein 703)
- KCNS1 (potassium voltage-gated channel modifier subfamily S member 1)
- IRX3 (iroquois homeobox 3)
- CD34 (CD34 molecule)
- CACNA1I (calcium voltage-gated channel subunit alpha1 I)
- CASP4 (caspase 4)
- HGD (homogentisate 1,2-dioxygenase)
- ADRB2 (adrenoceptor beta 2)
- NXPH3 (neurexophilin 3)
- B3GNT9 (UDP-GlcNAc:betaGal beta-1,3-N-acetylglucosaminyltransferase 9)
- SIX2 (SIX homeobox 2)
- CHRNB4 (cholinergic receptor nicotinic beta 4 subunit)
- FAM181B (family with sequence similarity 181 member B)
- MAPK8IP2 (mitogen-activated protein kinase 8 interacting protein 2)
- STARD6 (StAR related lipid transfer domain containing 6)
- CBX8 (chromobox 8)
- GOLGA8H (golgin A8 family member H)
- AJM1 (apical junction component 1 homolog)
- ABLIM3 (actin binding LIM protein family member 3)
- GNGT2 (G protein subunit gamma transducin 2)
- HEY1 (hes related family bHLH transcription factor with YRPW motif 1)
- MYH7B (myosin heavy chain 7B)
- AKR7A3 (aldo-keto reductase family 7 member A3)
- VSTM1 (V-set and transmembrane domain containing 1)
- AMD1 (adenosylmethionine decarboxylase 1)
- ARMCX5-GPRASP2 (ARMCX5-GPRASP2 readthrough)
- RSPH10B (radial spoke head 10 homolog B)
- DRD3 (dopamine receptor D3)
- ATP6V1D (ATPase H+ transporting V1 subunit D)
- FCSK (fucose kinase)
- ARPC5 (actin related protein 2/3 complex subunit 5)
- EIF4A2 (eukaryotic translation initiation factor 4A2)
- ANGPT2 (angiopoietin 2)
- ANO1 (anoctamin 1)
- FHDC1 (FH2 domain containing 1)
- RNF138 (ring finger protein 138)
- TGFB1I1 (transforming growth factor beta 1 induced transcript 1)
- CHMP1B (charged multivesicular body protein 1B)
- FAM169A (family with sequence similarity 169 member A)
- ZNF419 (zinc finger protein 419)
- H3C11 (H3 clustered histone 11)
- ADRA1D (adrenoceptor alpha 1D)
- MYCL (MYCL proto-oncogene, bHLH transcription factor)
- RAB38 (RAB38, member RAS oncogene family)
- C3orf38 (chromosome 3 open reading frame 38)
- SV2B (synaptic vesicle glycoprotein 2B)
- CACNA1G (calcium voltage-gated channel subunit alpha1 G)
- GFER (growth factor, augmenter of liver regeneration)
- MCF2L (MCF.2 cell line derived transforming sequence like)
- ABHD11 (abhydrolase domain containing 11)
- RUNX1T1 (RUNX1 partner transcriptional co-repressor 1)
- EMC3 (ER membrane protein complex subunit 3)
- ELMO1 (engulfment and cell motility 1)
- HMCN1 (hemicentin 1)
- VDR (vitamin D receptor)
- OLFML1 (olfactomedin like 1)
- RPL15 (ribosomal protein L15)
- SUGCT (succinyl-CoA:glutarate-CoA transferase)
- LAG3 (lymphocyte activating 3)
- TM9SF2 (transmembrane 9 superfamily member 2)
- INPP5J (inositol polyphosphate-5-phosphatase J)
- ZNF112 (zinc finger protein 112)
- CYP11A1 (cytochrome P450 family 11 subfamily A member 1)
- PLPPR4 (phospholipid phosphatase related 4)
- MARCHF9 (membrane associated ring-CH-type finger 9)
- KIRREL2 (kirre like nephrin family adhesion molecule 2)
- BMP2 (bone morphogenetic protein 2)
- WBP4 (WW domain binding protein 4)
- CDK2AP1 (cyclin dependent kinase 2 associated protein 1)
- SPDYE16 (speedy/RINGO cell cycle regulator family member E16)
- SOX6 (SRY-box transcription factor 6)
- TRPM6 (transient receptor potential cation channel subfamily M member 6)
- MFSD2B (MFSD2 lysolipid transporter B, sphingolipid)
- IL3RA (interleukin 3 receptor subunit alpha)
- BCAR1 (BCAR1 scaffold protein, Cas family member)
- ZNF341 (zinc finger protein 341)
- DPH1 (diphthamide biosynthesis 1)
- EPHX4 (epoxide hydrolase 4)
- ARL11 (ARF like GTPase 11)
- SYVN1 (synoviolin 1)
- TDRD7 (tudor domain containing 7)
- TMCC3 (transmembrane and coiled-coil domain family 3)
- POLDIP2 (DNA polymerase delta interacting protein 2)
- TCEAL2 (transcription elongation factor A like 2)
- MIER2 (MIER family member 2)
- APBB1 (amyloid beta precursor protein binding family B member 1)
- SVBP (small vasohibin binding protein)
- OTUD3 (OTU deubiquitinase 3)
- TRAM1 (translocation associated membrane protein 1)
- LGMN (legumain)
- DYNLRB1 (dynein light chain roadblock-type 1)
- SH3D19 (SH3 domain containing 19)
- VPS54 (VPS54 subunit of GARP complex)
- SPSB3 (splA/ryanodine receptor domain and SOCS box containing 3)
- SLC9A8 (solute carrier family 9 member A8)
- C1orf56 (chromosome 1 open reading frame 56)
- NME3 (NME/NM23 nucleoside diphosphate kinase 3)
- RNF19B (ring finger protein 19B)
- HAS3 (hyaluronan synthase 3)
- GOLT1A (golgi transport 1A)
- ZNF200 (zinc finger protein 200)
- PCSK9 (proprotein convertase subtilisin/kexin type 9)
- PRH1 (proline rich protein HaeIII subfamily 1)
- VPS72 (vacuolar protein sorting 72 homolog)
